MARK4 knockdown 96h HA1E
Homo sapiens, Enrichr library L1000 Kinase and GPCR Perturbations

Set type: genes differentially expressed after knockdown, knockout, mutation or overexpression of the named gene
Resource: https://clue.io/

Up-regulated or higher (300):
ABCB6, ABHD8, ACOT11, ADGRF1, ADPRH, ADRB3, AGRP, ALX3, ANKZF1, ARL4D, ATP4A, AVPR1A, B3GAT3, BCAP31, BCL2L10, BIN3-IT1, BRCC3, BRWD1, C22orf46P, CACNA1G, CACNG5, CASP2, CASS4, CBL, CCDC25,
CCL25, CCN1, CCNT2, CDKAL1, CEP250, CHD4, CLPX, CNTLN, COX7C, CR1, CRIP1, CRISP1, CRX, CRYBB3, CRYBG2, CSF1, CYP24A1, CYP2C18, CYP2C9, DAB1, DCAF13, DDX3X, DEFB126, DENND2D, DHODH,
DHX9, DLX4, DLX6, DNM1, DOCK6, DPY19L1, ECE1, EDRF1, EEA1, EEF1G, ELF2, ELP6, ELSPBP1, ENTPD7, EPPIN, ERN2, F10, FAM204A, FAM66D, FASTKD2, FETUB, FGF22, FGF23, GAPDH, GIT2,
GPLD1, GPR50, GPX5, H1-1, H2AC4, HERC4, HIPK3, HLA-DRB4, HOXD10, HOXD13, HS3ST1, HS3ST3B1, HSF2BP, ID2B, IFNA6, IFT54, IGH, IGSF9B, IKZF2, IL21, ILF3, IQSEC3, IRS4, ITGB3, KCNAB3,
KCND1, KCNG1, KCNJ13, KCNJ14, KCNK15, KDM5A, KIF25, KIF25-AS1, KSR1, LAMTOR2, LEPR, LINC01711, LINC02249, LNPEP, LOC100131510, LOC100507164, LOC157562, LOC400084, LOC57399, LOC644450, LOC729164, LOC729799, LPAL2, LTC4S, LUZP1,
LY6G6E, M6PR, MAP2K7, MAP7D3, MAPK8, MBL1P, MC3R, MCF2, MCM3AP, MED31, MGAT5, MIP, MKRN3, MMP1, MSH3, MZF1, MZT2B, N4BP2L2-IT2, NAALADL1, NACA, NACA2, NAT8B, NDUFA2, NDUFAF5, NEK1,
NFATC1, NKX6-1, NOL10, NPFF, NPFFR1, NPHP4, NPY2R, NR2C2, NRP1, NRP2, OR12D2, OR2B6, OR7A17, OSBPL10, OSBPL7, PADI3, PATZ1, PCNX2, PDE4D, PDPR, PFKL, PGS1, PHF3, PIK3C2G, PIK3R4,
PIWIL2, PKN2, PLA2R1, PNLIPRP2, POFUT1, PPIA, PPP4R2, PRKAA2, PRKAG2, PRUNE1, PSG1, PSMD2, PSPN, PTPN11, PTPN22, PVR, PXDN, QSER1, RACK1, RB1, RBBP9, REPS1, RETREG2, RFC1, RFX3,
RFXAP, RNF17, RNLS, ROBO4, ROS1, RPL13, RPL17, RPL18, RPL19, RPL3, RPL30, RPL35A, RPL37, RPL5, RPL7, RPL7A, RPL9, RPLP0, RPS12, RPS13, RPS14, RPS3A, RPS4X, RPS6, RRN3P1,
S100G, SAGE1, SBNO1, SCARB1, SDHB, SEMA4F, SEMA7A, SF3B1, SIGLEC8, SIVA1, SLC13A4, SLC15A1, SLC16A8, SLC19A1, SLC24A1, SLC30A3, SLC4A5, SLC52A1, SLC5A7, SLC6A2, SLC6A6, SNHG3, SNRNP35, SOAT2, SPATA31C2,
SPTLC3, SQSTM1, SRSF10, ST13, STK4, STRN, SUMO1, TACR2, TBX1, TCL6, TEP1, THRA, TIAL1, TIMELESS, TMEM209, TMPRSS15, TNKS, TNXB, TPT1, TPT1P8, TRAV8-3, TREH, TRGV5, TUT4, UBTF,
UNC45A, UNC93A, VPS13A, WAPL, WDR4, WDR83OS, WDTC1, WFDC8, WIF1, WNT16, WNT2B, YY2, ZBTB14, ZC3H13, ZC3H7B, ZFR, ZIC4, ZMYND8, ZNF154, ZNF205-AS1, ZNF335, ZNF484, ZNF510, ZNF692, ZSCAN12

Down-regulated or lower (300):
GTF3C2, TRAIP, TCP10L, C1orf21, DHX8, SPATA6L, RSU1, ZNF174, PKP3, RBMY2FP, CREBBP, PDHX, N4BP1, CCDC40, OAZ3, TCF3, PPP2R5A, INVS, TIMM17A, PHAF1, NEK2, CACNA1E, STXBP6, NPAT, CNDP2,
HGH1, TRAF6, DPF1, MKRN7P, CCIN, OR7A10, MYCL, COLQ, STAB2, FARS2, RPUSD2, QRICH1, CACNG1, HCG26, P2RX2, NTN1, SMAD4, PIGL, LIG3, CACTIN, NENF, FKBP4, ECE2, ARHGAP1, GDAP1L1,
TNS4, PFN1, KIF24, BEST1, GHR, UBR2, C3orf36, GTPBP1, TJAP1, CCND3, LILRA5, TSG101, MYEF2, C2CD2L, PHF8, PBOV1, CEP72, KDM4C, KIFC1, STAM2, CRYBA1, KRTAP5-9, GOSR2, RMDN1, RIC3,
NOS2, FGF16, LHX5, TRIM26, HDLBP, MIIP, DPH5, KCTD13, ASIC4, AKT2, ATP6V1D, SYT5, EXOG, PTCD1, AUNIP, GRIN1, LILRA1, INO80B, WDR55, RAD51, HCRT, MED16, NUBP1, TRIM62, ZBP1,
AMBRA1, RORC, LIMD1, RMND5B, SYNGR4, TRAPPC14, IFNA4, CLOCK, ETV3, WWOX, RUBCN, TRPM1, XYLB, PRKN, RDH8, ZFAND3, KLHL7, NEU3, HDAC6, NDUFS3, CDC25C, CLDN9, TRPM8, KHNYN, MIER2,
ATG12, MTSS2, GUCY2F, AARS1, ESS2, SP2, LOC100506571, TEX41, GOSR1, KCNH1, RNF2, CYTH3, IBA57, IQCE, NUP160, LZTS1, SLC39A2, MRPL41, KANK1, HSD17B1, HIRIP3, BLZF1, SCGB1D2, SPTBN4, CENPO,
RPS6KA6, CTDP1, LRRC37BP1, ATOH1, MAPRE3, RHBG, MPIG6B, TTC38, FOXN1, STARD5, MED8, APBA1, FNDC8, UTP18, ATG13, CABP1, VAC14, XRCC4, KAT8, GIPR, CABP2, DYNC1LI1, GLI2, MAGEL2, PLEKHH3,
MED25, VENTX, RPS6KB2, PDPK1, NPHP1, MAL, AVPR1B, IFNB1, GRIP1, CDC16, GGTLC2, TRIT1, RAB2A, MBD1, DHRS7, MRPL2, IL5RA, NADK, KDM4D, SLC66A3, INTS15, BTG4, DLX2, NECAB2, FGF6,
MORC3, CDKN2A-AS1, GADD45A, H2AP, EBNA1BP2, TUT7, SIRT3, LMX1B, ELL, RHEB, ELP4, C10orf95, KLF15, HTR1D, RSPH6A, SRF, ZNF771, LHB, ATP2B3, MC5R, CFAP410, PAX3, MOS, CDH20, CABP5,
TNK2, EEF2KMT, SRCAP, FAM182B, RGR, PLK4, CCDC15, POU6F1, MBD2, PCSK7, PITX3, BMP8B, GNAS, ADGRE3, PLA2G3, OGFR, PRKCG, PPIEL, LCMT1, TOM1L2, LOC100131825, MAP3K14, STK25, CSPP1, GRIA4,
AZGP1P1, CFAP46, PNPLA2, ANAPC13, TTLL4, WIPI2, COPB2, CILK1, ATP5F1C, CCDC57, TNK1, DOHH, MYF5, EIF2B3, MAGEC3, GPATCH4, NPPA, DNAAF8, MYD88, SLC6A5, MMP25, IFNA10, STK38, ATP2C1, NEUROD4,
ZNF839, HRH3, APC2, PI15, LOC100131532, ZNF343, TBL2, SKA1, GLRX2, RHO, BRSK2, PPEF1, AGK, C1orf159, TXNDC9, SMG7-AS1, ZBTB7B, NUDT7, MTNR1B, ART1, MTOR, RUSF1, MYOG, PIK3C2A, KIAA0513
